# SA-425500

Organism: Homo sapiens
Source: Enrichr library LINCS L1000 Chem Pert Consensus Sigs
Set type: genes differentially expressed after treatment with a drug or compound
Resource: https://maayanlab.cloud/sigcom-lincs/#/Download

Up-regulated or higher (237):
ABHD4 ACSL1 ADAP1 ADGRG2 ADH1B ADIPOQ AGR2 AGTR1 AIMP2 ALDH2 ALG5 ALOX5 ANXA3 AOX1 APOD ARHGEF2 ARL8B ASNS ATF3 ATF4 ATP5MC2 ATRAID AXIN1 BCAT1 BCL2L2
BHLHE41 C1R C3 CAMLG CAP2 CBS CCN3 CDK4 CDKN1B CEACAM5 CEACAM6 CEBPB CEBPG CEMIP CFB CFD CFH CHAC1 CHI3L1 CHN2 CHRDL1 CILP CLEC2B CLGN CNN1
COL14A1 COL6A3 COMP COX7A1 CRISP3 CRISPLD2 CST1 CST2 CST4 CTSG CTSH CYP1B1 DCN DDIT3 DDIT4 DDR2 DEPP1 DEPTOR DES DHCR24 DHCR7 DLD DMAC2L DMBT1 DNAJB9
EBP EIF4EBP1 ENPP4 ERP29 EXOSC8 FABP4 FADS1 FBLN1 FBLN2 FIS1 FKBP11 FMOD G0S2 GATAD1 GDF15 GFPT1 GFPT2 GLUL GNPDA1 GOT1 GPX2 HBB HERPUD1 HMGCS1 HSPA6
HSPB8 ICA1 ICAM1 IFIT3 IFITM1 IFITM2 IGBP1 IGFBP4 IGFBP5 IGFBP6 IL6 INHBE INSIG1 IRS2 ITGA7 JADE2 KCNE4 KDELR3 KLF5 KLK11 KRT23 LARP6 LCN2 LGR5 LOX
LRIG1 LRRC17 LTF LXN LY96 MAGED1 MAOA MCTP1 MEOX2 MFAP5 MGP MID1IP1 MLPH MME MMP7 MSMO1 MTHFD2 MYH11 NAMPT NANS NEU1 NID2 NPC1 NPC2 NR1D2
NTRK2 NUPR1 OLFM4 OPHN1 ORAI3 OXA1L PAN2 PCK2 PCP4 PDE1A PDE4DIP PDGFRL PDZD8 PEBP1 PHGDH PLA1A PLA2G2A PLAAT3 PLIN1 PLN PLPP3 PNMA2 PSAT1 PSPH PTGIS
PTX3 PYGM R3HDM2 RARRES1 RBM34 RRAGD S100P SCD SCNN1A SCUBE2 SFRP4 SHMT2 SLC12A8 SLC1A5 SLC2A10 SLC3A2 SLC4A4 SLC7A1 SLC7A11 SLPI SOD2 SORBS1 SREBF1 SRPK2 STC1
STC2 STEAP1 SULT1C2 SVEP1 SYBU TCN1 TECR TFF3 TFPI TG THBS4 TIMM9 TIMP4 TLR4 TMC5 TMED3 TNFAIP2 TNFAIP6 TRIB3 TRIM8 TSC22D1 TSC22D3 TSPAN8 UFM1 UPP1
USP22 VAT1 VGLL4 VLDLR WFDC2 WIPI1 XBP1 XPOT ZBTB16 ZDHHC4 ZFAND1 ZIC1

Down-regulated or lower (249):
A2M, ABCG2, ABHD17B, ACTN4, ADARB1, ADRM1, AFP, ALB, ANGPT1, ANPEP, APOA1, AQP3, ARHGAP12, ASPH, ATP10D, ATRN, BAZ1A, BBOX1, BIK, BMP2, BPHL, BTBD3, CA2, CAMK2N1, CAPZB,
CBR4, CCDC86, CCDC88A, CCNA2, CCNE1, CD53, CD74, CD83, CD9, CDC20, CDC25A, CDC45, CDC7, CDCP1, CDK12, CENPU, CHERP, CHN1, CIAO3, CKB, CLP1, CLTB, CNN3, COL4A5, COL4A6,
COL7A1, CSRP2, CTNND1, CTSZ, CXCL10, CYP2A6, DDA1, DFFA, DHRS11, DHTKD1, DLK1, DNAJA1, DNTTIP2, DOCK4, DONSON, DSP, DUSP2, ECI2, EIF4G1, EXOSC4, EZR, FABP5, FANCL, FBXO11, FEN1,
FGFR3, FJX1, FKBP1A, FNBP1L, GAL, GBA3, GCLC, GCLM, GINS1, GINS2, GLIPR1, GNAI1, GNAS, GRB7, GRHPR, GSTA1, GUCY1A1, HEY1, HIC2, HMG20B, HPGD, HSD17B2, HSPA8, IGSF3, IL6R,
INA, ING2, INPP5F, ITFG1, ITGA4, ITGA6, ITM2C, JAG1, JMJD6, KAT2B, KCTD12, KLF10, KMO, KPNA2, KRT19, KRT7, KTN1, LAP3, LBH, LRRC59, LYPD3, MAGEA12, MAGEA3, MAGEA6, MAGEB2,
MAMLD1, MAPK1, MAPKAPK2, MARCKSL1, MCL1, MCM10, MCM4, MED17, MELK, MEX3D, MFAP2, MFN1, MFSD12, MIS18A, MKNK1, MRPS2, MRTO4, MT1E, MYBL1, MYCBP, MYCL, MYO1B, NAA15, NES, NETO2,
NLK, NLRP2, NOP16, NR2F1, NSUN6, NT5DC2, NUP153, OAT, ODC1, PBK, PCNA, PDGFC, PDZD2, PHLDA2, PIK3CA, PNP, POLE2, POLG2, POSTN, PPP1R14B, PPP2CB, PPP2R1B, PRAME, PRKCA, PRKCB,
PRKD3, PRP4K, PRSS21, PSMD3, PTTG1, PWWP3A, RAB11FIP1, REL, RGS2, RHOB, RIPK4, RRM2, RRS1, S100A10, S100A8, SACS, SCAF4, SELENOP, SERTAD2, SGK1, SHROOM2, SIK1, SKP2, SLC30A1, SLC3A1,
SLC6A8, SMAD1, SMC4, SNCA, SNRPB, SOSTDC1, SOWAHC, SPON1, SS18L1, SSX2IP, ST3GAL5, STMN1, TACSTD2, TAF4, TAGLN2, TEX2, TIMM13, TMEM131, TMEM131L, TMEM158, TMSB15A, TOB1, TOP1, TOX3, TPM4,
TRIB2, TRIP13, TSC22D2, TSEN34, TSPAN7, TTI1, TUBB2A, TUBB3, TUBB4B, UBE2G2, UBE2S, VAMP8, WWTR1, YBX1, YES1, YME1L1, YRDC, ZGPAT, ZMAT3, ZNF395, ZNF512B, ZNF562, ZNF586, ZWINT
